Organism: Homo sapiens
Source: Enrichr library RNAseq Automatic GEO Signatures Human
Set type: genes differentially expressed between conditions of a GEO RNA-seq study

Up-regulated or higher (250):
SLC2A3, TES, NOL3, GPR146, PPFIA4, CELF2, RIMKLA, MPI, BTG1, C2orf72, CSNK1D, RRAGA, KCTD11, AK4P1, LGALS8, LOXL2, PTPRB, BNIP3L, PC, JUNB, LDHAP4, ARLN, GRB10, HDHD5, CRKL,
PDXP, ACADVL, SAP30, FADS2, TPI1, SEC61G, NDRG1, CABIN1, PYGL, NEDD4L, VKORC1, ZSWIM5, SLC6A8, PRELID2, SAMTOR, YEATS2, IGFBP3, P4HA2, VLDLR, ARFGEF3, QSOX1, RTL8C, BHLHE40, KDM3A, FGF11,
RIOK3, ERO1A, PPP1R3G, HDAC3, SCAND2P, VEGFA, SNTA1, PTPRN, RCOR2, MIMS1, CNOT8, C1QL1, SERPINB6, RNMT, GYS1, BNIP3, STC2, BHLHE41, HMGCL, ARHGEF7, TRPT1, ADPRS, PLOD2, GGA2, GPT2,
GPR160, METTL26, RAB11FIP5, AC063976.7, PIK3C3, CCNG2, MYO1E, DDIT4, EFNA3, ZDBF2, KDM4B, PIGA, PGAM1, ANKZF1, RUNDC1, AP4E1, CCSAP, MOB3A, PLOD1, HK1, FAM162A, DARS1, PDK3, CMB9-22P13.1, FOSL2,
HOOK2, TCAF2, DPCD, PRSS53, ARL10, DHX32, ARHGAP45, DOCK7, PFKFB3, MIF, ENOSF1, LONP1, XPNPEP1, PPP1R3C, SLC35E1, ABCA1, GAPDH, DDX41, MXI1, CDKN2D, PLXND1, JUN, ENO1, GBE1, FER1L4,
HK2, SLC2A1, GOLGA2P7, HILPDA, RP11-155G14.5, ABCB6, PRKAA2, ZNF292, AK4, UAP1L1, TENT4A, UNC119, SEMA4B, CRYBB2P1, ZER1, PPP1R3B, PFKFB4, RNF122, GTF2IRD2B, LNPK, BAIAP3, PIAS2, SCD, PLAUR, LDHA,
GOLGA8B, EGLN3, PPP2R5B, RNF187, MTFP1, ADSS1, SLC16A3, MAP2K1, PGK1, P4HA1, ZNF654, ARHGEF37, ZC3HAV1L, WSB1, TBC1D9B, SMYD2, DIPK2A, PAM, ADM, CFAP96, TLCD3A, SDAD1P1, RP11-61L23.2, POFUT4, SAV1,
ALKBH5, RAB40C, TMEM45A, BZW1, PDE4C, KIAA2013, P4HB, ENO2, NARF, INSIG2, CEP250, ANKRD37, CCL28, PDK1, RBPJ, EDEM1, RASSF7, ORAI3, ANO7, NUDT18, CA12, FBXO42, RNASEH2C, MAPK7, ALDOC,
SPSB2, ALDOA, THAP8, KDM4C, PLAGL1, LOX, HERC3, CPOX, WDR54, ZNF395, NCKIPSD, ABCG1, PKM, PFKP, ARFGAP3, SH3BP2, SLC26A6, CARHSP1, ANG, APLN, ATG9A, PFKL, CALHM6, GOLGA8A, CLK3,
RSBN1, BCKDHA, KDM6B, DUSP3, PPP1R16A, WDR45B, RORA, EGLN1, GLTP, RELT, RAB20, SLC25A36, MNMIP1, GPI, STC1, CA9, C11orf86, SPAG4, PGM1, IFT70A, RLF, TXNDC17, ITGA5, SVIL, TNIP1

Down-regulated or lower (250):
AC008522.1 AC011330.5 AC127070.1 ACOT13 ADAMTS1 ADAT2 ADCY7 ADGRE2 ALDH1A3 ALKBH3 AMER1 ANAPC13 ANK1 ANKRD33B ARMCX1 ATG3 ATP5PB ATXN7L1 BAG2 BAZ1A BCCIP BEND3 BID BZW2 C1orf216
C1QBP CABLES1 CACYBP CAMK2D CAMKK1 CBS CC2D2A CCDC28B CCDC43 CCDC9B CCL2 CD83 CDC25B CENPS-CORT CEP20 CHCHD10 CISD3 CNDP2 COA7 CPNE7 CRISPLD2 CTSC CWC27 CYP51A1 DDX20
DDX21 DFFB DHRS11 DIO2 DIS3L DLX1 DOLPP1 DSC3 DTD2 DUSP2 E2F2 EARS2 EEF2KMT EFEMP1 ENDOD1 EPB41 FANCE FARSB FCMR FDFT1 FERMT1 GAR1 GART GATA2 GEMIN5
GNL3L GOT1 GOT2 GPATCH4 GPD1L GPM6B GREM1 GTF2H1 GTF3C6 GYG1 HAUS1 HMGCS1 HOXA11 HPD HPDL HSD17B7 HSPH1 IFI44L IFT38 IL27RA IQGAP2 IRAK3 ISOC2 IVD JADE2
JRK KCNIP3 LIG3 LIMA1 LOC102724560 LPP LRIG3 LSG1 LYAR LYSMD2 MAMDC2 MCCC1 ME2 METAP1D METTL8 MEX3A MFF MLKL MON1A MPV17L2 MRPL15 MRPL24 MRPL3 MRPL32 MRPL47
MRTO4 MSX1 MTARC1 MTREX MVK NAA25 NAE1 NAF1 NAV3 NDUFAF4 NEU3 NFYB NOL11 NOL4L NOL6 NOP16 NPHP3-ACAD11 NPM3 NPTX1 NR2F2 NUDT16 NUDT3 OSBPL5 OXNAD1 P2RX5
PALM2AKAP2 PALS1 PAPPA PDE8B PER3 PHC1P1 PLA2G4A PLCD4 PLD6 PLEKHA4 PMS2 PNO1 POLR1B POLR1E PPIL1 PPP1R9A PRMT3 PSMG1 PSTPIP2 PTCD3 PUM3 QTRT2 RAB29 RAB3IL1 RABEPK
RANBP1 RAP1GAP2 RBM47 RHOBTB1 RHOV RNF138 RP11-111H13.1 RRP9 RUVBL1 RWDD4 SCLY SECTM1 SERF1B SFXN2 SFXN4 SKP2 SLC29A1 SLC35F2 SLC43A2 SLC43A3 SLC5A6 SLC6A9 SLC9B2 SMKR1 SNAPC5
SORD SORD2P SQLE STARD8 SUCLG1 SULF2 SUSD5 SYNCRIP TACC2 TAFA2 TAP2 TBC1D30 TBKBP1 TCP1 TET3 TIMCC TIMM44 TMEM117 TMEM120A TMEM192 TMEM97 TMT1A TNFSF13 TOMM22 TOMM5
TOR3A TRABD2A TRAF3IP2 TRANK1 TRIM14 TRMT11 TSEN2 TTC27 TTF2 UBQLN4 UBXN8 UQCC5 UQCRFS1 UROD UST UTP20 VARS1 WDR12 WDR3 WDR43 WDR5B ZBTB2 ZBTB24 ZNF271P ZNF423

Set: Response Hypoxic Pathway Inhibition GSE120675 2
Study: GSE120675
